Organism: Homo sapiens
Source: Harmonizome dataset LINCS L1000 CMAP Signatures of Differentially Expressed Genes for Small Molecules
Set type: small molecule perturbation
Association: gene-small molecule associations by differential expression of gene following small molecule perturbation
Measurement: gene expression by L1000 assay

Increased expression (205):
CDK7, FOS, DDIT3, SLC2A3, CCNL1, GABARAPL1, ARHGAP29, PDHX, KDM6B, H2BC7, MOAP1, H2BC5, ATP1B1, LIF, DUSP2, KLF10, ARIH1, VCPKMT, MYC, FOSB, PTP4A1, STX1A, PHLDA2, TOGARAM1, H2BC8,
HSPA6, GEM, HBP1, H2BC6, DNAJB1, PTPN2, H2BC12, HES1, CHMP1B, CEMIP2, EGR2, RHOB, INSIG1, H1-0, GADD45A, ZNF274, CCN1, EIF4A2, ETS1, RLF, CTH, DUSP5, TAF7, H2AC14, H2BC21,
MCL1, KLF2, RSRC2, NR4A1, H2BC10, MT1G, JUND, LPIN1, MAP1LC3B, H2AC6, ARID4B, BTG2, H4C8, EFNA1, RAP1GAP2, CXCL3, AREG, SQOR, IGFBP5, PMAIP1, EFNB2, KLF6, HMGCS1, ZC3H12A, TNC,
ATP2B1, IL6, ATF3, BACH1, EIF5, UBE2B, OSER1, TNFAIP3, CSGALNACT1, MARCKSL1, BRD2, RELB, GADD45B, TXNL4B, CXCL8, DUSP1, EMP1, TUFT1, IFRD1, NUP58, TFB2M, DUSP10, IER3, TNFRSF12A, AGA,
H2BC12L, GRWD1, CD55, NR4A3, H2BC4, F2RL1, PPP1R15A, DNAJB2, PDGFA, CSRP1, RABGGTB, COQ10B, PELI1, H3C10, THUMPD2, ICAM1, CCNG2, IDI1, STK17A, H2AC8, KDM3A, XIST, CLK4, RGS2, ISG20,
EGR3, PHLDA1, TAF1D, CDKN1A, BCL2A1, 1060P11.3, SQSTM1, JMJD1C, INHBB, KDM5B, RRP12, PIK3C3, SNAPC1, GPRC5A, SLC19A2, HBEGF, SRSF7, CXCL1, PTGS2, SIRT1, OGA, RNMT, IL11, H2BC9, JUN,
FHL2, FOSL2, MAFF, CEMIP, CITED2, PTBP2, TXNIP, CHIC2, LDLR, EGR1, KDM6A, RIOK3, IER2, MAPRE2, TSC22D2, DMTF1, CCL20, PLAU, CADM1, MED17, CCN2, JUNB, SLC25A36, TIPARP, KLF4,
ZFP36, NET1, NFKBIA, EIF2AK3, BIK, TCIM, DUSP6, TSC22D1, ZBTB10, H1-2, RBM39, OXSR1, CXCL2, SAT1, ID4, CHD1, DDX3X, LIPG, ODC1, ECD, NUP98, PLK2, BEX1, IER5, NR4A2,
SERPINB1, MS4A1, KLHL24, CDKN2AIP, SUCO

Decreased expression (94):
- PLK1 (polo like kinase 1)
- PLEKHO1 (pleckstrin homology domain containing O1)
- OLFM4 (olfactomedin 4)
- SCGB2A1 (secretoglobin family 2A member 1)
- TMEM97 (transmembrane protein 97)
- DUSP4 (dual specificity phosphatase 4)
- FGFR3 (fibroblast growth factor receptor 3)
- TBC1D16 (TBC1 domain family member 16)
- KPNA3 (karyopherin subunit alpha 3)
- LAMP3 (lysosome associated membrane protein 3)
- PPP1R3C (protein phosphatase 1 regulatory subunit 3C)
- CAV2 (caveolin 2)
- LBR (lamin B receptor)
- KANK2 (KN motif and ankyrin repeat domains 2)
- CPT1A (carnitine palmitoyltransferase 1A)
- HPGD (15-hydroxyprostaglandin dehydrogenase)
- ATP2A2 (ATPase sarcoplasmic/endoplasmic reticulum Ca2+ transporting 2)
- FOXM1 (forkhead box M1)
- MSRB1 (methionine sulfoxide reductase B1)
- TCF4 (transcription factor 4)
- RNASE6 (ribonuclease A family member 6)
- SEL1L3 (SEL1L family member 3)
- HSPA8 (heat shock protein family A (Hsp70) member 8)
- WSB2 (WD repeat and SOCS box containing 2)
- BPIFA1 (BPI fold containing family A member 1)
- PEBP1 (phosphatidylethanolamine binding protein 1)
- NES (nestin)
- AKR1C3 (aldo-keto reductase family 1 member C3)
- CYB5R3 (cytochrome b5 reductase 3)
- GTSE1 (G2 and S-phase expressed 1)
- NQO2 (N-ribosyldihydronicotinamide:quinone dehydrogenase 2)
- HSPA1A (heat shock protein family A (Hsp70) member 1A)
- AKR1C1 (aldo-keto reductase family 1 member C1)
- CCNF (cyclin F)
- ALDH3A2 (aldehyde dehydrogenase 3 family member A2)
- NUP62 (nucleoporin 62)
- DIPK1A (divergent protein kinase domain 1A)
- C6orf62 (chromosome 6 open reading frame 62)
- TBL1X (transducin beta like 1 X-linked)
- SUV39H1 (SUV39H1 histone lysine methyltransferase)
- NQO1 (NAD(P)H quinone dehydrogenase 1)
- AKR1C2 (aldo-keto reductase family 1 member C2)
- MCM2 (minichromosome maintenance complex component 2)
- PIR (pirin)
- AUTS2 (activator of transcription and developmental regulator AUTS2)
- KEAP1 (kelch like ECH associated protein 1)
- B4GALT5 (beta-1,4-galactosyltransferase 5)
- SEPTIN11 (septin 11)
- NCOR2 (nuclear receptor corepressor 2)
- RNASE1 (ribonuclease A family member 1, pancreatic)
- ANP32E (acidic nuclear phosphoprotein 32 family member E)
- LAPTM5 (lysosomal protein transmembrane 5)
- MPZL2 (myelin protein zero like 2)
- ASRGL1 (asparaginase and isoaspartyl peptidase 1)
- SLC7A11 (solute carrier family 7 member 11)
- CYP4B1 (cytochrome P450 family 4 subfamily B member 1)
- KIAA0930 (KIAA0930)
- NIBAN1 (niban apoptosis regulator 1)
- IDO1 (indoleamine 2,3-dioxygenase 1)
- CHAF1A (chromatin assembly factor 1 subunit A)
- CENPB (centromere protein B)
- ADCY9 (adenylate cyclase 9)
- CDCA3 (cell division cycle associated 3)
- TUBB6 (tubulin beta 6 class V)
- IDH1 (isocitrate dehydrogenase (NADP(+)) 1)
- CA12 (carbonic anhydrase 12)
- DPYSL2 (dihydropyrimidinase like 2)
- LHX2 (LIM homeobox 2)
- PTGIS (prostaglandin I2 synthase)
- HOXA10 (homeobox A10)
- G6PD (glucose-6-phosphate dehydrogenase)
- SNN (stannin)
- ZBTB16 (zinc finger and BTB domain containing 16)
- NR2F6 (nuclear receptor subfamily 2 group F member 6)
- AKR1B1 (aldo-keto reductase family 1 member B)
- MSLN (mesothelin)
- MAP1B (microtubule associated protein 1B)
- COMT (catechol-O-methyltransferase)
- PCNA (proliferating cell nuclear antigen)
- ANPEP (alanyl aminopeptidase, membrane)
- TUBG1 (tubulin gamma 1)
- SKP2 (S-phase kinase associated protein 2)
- TUBB (tubulin beta class I)
- NXN (nucleoredoxin)
- PAX6 (paired box 6)
- PSCA (prostate stem cell antigen)
- COCH (cochlin)
- TBC1D2B (TBC1 domain family member 2B)
- SCNN1A (sodium channel epithelial 1 subunit alpha)
- GSTP1 (glutathione S-transferase pi 1)
- SEC14L1 (SEC14 like lipid binding 1)
- TLCD3A (TLC domain containing 3A)
- PBK (PDZ binding kinase)
- CSTA (cystatin A)

Gene set: BRD-K91370081_-666_A375_6.0_h_10.0_um
